Organism: Homo sapiens
Source: Harmonizome dataset CM4AI KOLF21J CRISPRi Gene Perturbation Atlas
Set type: gene perturbation
Association: gene-gene perturbation associations by differential expression of gene A following perturbation of gene B
Measurement: gene expression by RNA-seq

Increased expression (226):
P2RY8, BSND, CD19, SPAM1, TMEM176B, OR5K3, MBLAC1, OSGIN1, UNC13C, CASP5, IGFL3, SDR9C7, FBXL8, TSSK4, NDRG1, LILRA6, SELPLG, SLC6A4, SLC6A3, TREM1, ZNF503, ZSCAN5B, TMEM100, SLC22A13, XCL1,
HBM, CRYGN, OXT, LGALS2, CPLX1, OR2B11, ABCA4, CCDC89, IL23R, MEIKIN, CLEC5A, GADL1, ASPA, DIRAS2, PBOV1, KCNMB1, FLI1, GIMAP5, ALPK2, HCRTR2, NRROS, KRTAP4-9, TBX20, TMEM276-ZFTRAF1, GPX6,
VN1R2, TRPC7, SPI1, TAF9B, PDC, TBC1D3L, MYPN, CFC1, CCN3, MINAR2, CCDC187, LITAFD, FAM240A, LOC124903372, TMA7B, CFAP97D2, H3C13, PEAK3, IHO1, DEFB131B, KCND3, DYNLRB2, GDF7, IRF4, CLDN2,
CLDN9, CCDC17, C5orf52, DMP1, OAS3, PCDHA8, ZNF436, CLIP4, LDHAL6A, CACNA1S, GPR84, OPN4, SAA2, NR0B1, MYOF, KCNT1, SH3TC1, MYH13, SIM2, IL36B, OR13A1, TNR, HELT, C11orf91, CXCR4,
TPSG1, EMX2, CD5L, TAF7L, SUPT20HL1, MRGPRE, LRRC46, CALML6, SCGB1A1, CLPS, OR9Q1, CGB2, NGB, MBOAT4, LRCOL1, CBX8, IL19, SLC25A34, C1orf105, EFCAB12, ERVV-1, SERPINB7, LMX1A, SMPD3, PDK4,
NYX, MOS, PLA2G12B, IL1B, TEKT1, ASB4, PPP1R14C, ZCCHC12, SVOP, TBX1, CFAP61, FOXS1, ZC2HC1B, CEACAM21, ASCL2, PASD1, MAGEA12, ANKRD30A, NOS2, PXT1, TMEM86B, IRX5, OR14A2, HEPACAM, GPR179,
LPAR5, SOX30, NUTM2D, NUTM2B, ROM1, SP100, DDX4, GALP, KCNH2, CTBS, UFSP1, TDRP, POLR3F, FERMT3, DHRS11, ITGB1BP1, JOSD1, KCNG1, GABPB2, ERGIC3, ST6GALNAC4, MAML3, DMXL2, MAP3K12, UBR1,
ATP5MK, AP5M1, BRD8, ACP3, CEL, ATP1A4, CD300A, PCDHA6, PARP15, CCNY, SMIM22, INTS6L, EPC2, STARD8, ARHGEF26, KPNA1, PRR5L, ZCCHC4, LRRC23, TIPE3, ZBTB32, SNAPC3, CCDC40, NSUN6, FAM193B,
SUSD4, FBXL19, LMO7, HS2ST1, YARS1, CCDC117, ZSCAN18, ST3GAL4, NEK4, SPOCK1, INO80D, RAD51D, HNRNPUL2, C1orf159, SF3B2, ZSWIM6, ADM, MDH1B, COL9A3, GLRA1, KMT5A, CILK1, NADSYN1, TULP1, AFF3,
SCARB2

Decreased expression (106):
CDC25A DEPDC1 MYO5B ARHGAP30 C1orf146 CPO CDH5 FZD9 PSORS1C2 SLC6A1 MST1 MS4A4E KIAA2012 OR14A16 CXCL1 PECAM1 SH2D7 SLC25A41 WFDC13 DCST1 AOC1 FAM221B ABCC9 AMIGO1 GPR37
CAPN9 NMBR TTLL13 BDKRB2 OR52N2 PCDHB10 RHOXF2 EPOP MAEL OR3A2 PCSK4 CD7 ZNF174 MPRIP ARHGEF3 UBE2E2 NHLH2 CD276 ALOX5 ABRACL STK36 ZNF786 NOC4L MTCP1 IQCE
C3orf70 MTMR4 KLHDC8A VPS13D ZNF674 P2RX4 IL15 KRABD3 HERC2 JDP2 ICAM4 SHMT1 XK NIPAL3 MAZ MRFAP1 ESCO1 TRAPPC5 S1PR1 GAGE10 ALPK1 LOC390937 TRIM17 ADAMTS4 NT5C3A
STS EEF1AKMT2 TRIP4 YTHDF2 COPS9 FUT3 MUC4 UPK1A RIN1 RAC1 ECEL1 TRAPPC6A SRSF7 SLC35E2B CADM1 IER3IP1 IRAK1BP1 HNRNPA3 ASH2L TLE3 PFKP ANKRD18B RABEPK RNF135 OPRD1
WSCD2 GLRX3 PCP4 DGKZ C1QBP GCDH

Set: ATAD3B
ATPase family, AAA domain containing 3B. ATAD3A (MIM 612316) and ATAD3B are mitochondrial membrane proteins that contribute to the stabilization of large mitochondrial DNA (mtDNA)-protein complexes called nucleoids (He et al., 2007 [PubMed 17210950]).[supplied by OMIM, Sep 2008] (NCBI Entrez Gene Database, 83858)
